# Perturb_13658_Mut_HMGN1_SRP164924

Organism: Homo sapiens
Source: Harmonizome dataset PerturbAtlas Signatures of Differentially Expressed Genes for Gene Perturbations
Set type: gene perturbation
Association: gene-gene perturbation associations by differential expression of gene A following perturbation of gene B
Measurement: gene expression by RNA-seq

Mut perturbation targeting HMGN1 in NALM-6 cell line (Study accession: SRP164924) (PerturbAtlas)

Increased expression (3):
FMO1 HMGN1 RDH13

Decreased expression (3):
- ZC3H14 (zinc finger CCCH-type containing 14)
- TLDC2 (TBC/LysM-associated domain containing 2)
- SLC60A2 (solute carrier family 60 member 2)
